Set: AF-18-FX20_0.1uM
Species: Homo sapiens
Database: Harmonizome dataset NIBR DRUG-seq U2OS MoA Box Gene Expression Profiles
Description: Dose=0.1uM, Etiron, Nitric Oxide Synthase Inhibitors targeting NOS3 (Novartis, 5139)
Link: https://pubchem.ncbi.nlm.nih.gov/compound/5139
Set type: drug perturbation
Association: gene-drug perturbation associations by differential expression of gene following drug perturbation
Measurement: gene expression by RNA-seq

Increased expression (8):
RPL35, RPS19, LOC112694756, MDK, RPL18A, BCL2L12, COX8A, SELENOM

Decreased expression (5):
ZNF248, RPL32, NFKBIA, ARHGAP17, TPM1
